# Genes Up-Regulated In Foxp1-induced Expression In Mouse Striatal Cells GSE31560

Organism: Mus musculus
Source: Enrichr library HDSigDB Mouse 2021
Set type: gene signatures collected for Huntington's disease research
Resource: https://www.hdinhd.org/

Genes (56):
- Acer2 (alkaline ceramidase 2)
- Actb (actin, beta)
- Ak8 (adenylate kinase 8)
- Apc (APC, WNT signaling pathway regulator)
- Arhgef4 (Rho guanine nucleotide exchange factor 4)
- Atf3 (activating transcription factor 3)
- Ccl5 (C-C motif chemokine ligand 5)
- Cd80 (CD80 antigen)
- Cdkn1a (cyclin dependent kinase inhibitor 1A)
- Cdkn1c (cyclin dependent kinase inhibitor 1C)
- Chac1 (ChaC, cation transport regulator 1)
- Csrnp1 (cysteine-serine-rich nuclear protein 1)
- Ddit3 (DNA-damage inducible transcript 3)
- Dnai4 (dynein axonemal intermediate chain 4)
- Espn (espin)
- Fam180a (family with sequence similarity 180, member A)
- Fos (Fos proto-oncogene, AP-1 transcription factor subunit)
- Fosb (Fos B proto-oncogene, AP-1 transcription factor subunit)
- Foxp1 (forkhead box P1)
- Gadd45a (growth arrest and DNA-damage-inducible 45 alpha)
- Gadd45g (growth arrest and DNA-damage-inducible 45 gamma)
- Gdf15 (growth differentiation factor 15)
- Grhl2 (grainyhead like transcription factor 2)
- Hey2 (hairy/enhancer-of-split related with YRPW motif 2)
- Hpx (hemopexin)
- Il11 (interleukin 11)
- Il23a (interleukin 23, alpha subunit p19)
- Il24 (interleukin 24)
- Inhbb (inhibin beta-B)
- Lcn2 (lipocalin 2)
- Mdm2 (MDM2 proto-oncogene)
- Neurod1 (neurogenic differentiation 1)
- Ngf (nerve growth factor)
- Ngfr (nerve growth factor receptor (TNFR superfamily, member 16))
- Nppb (natriuretic peptide type B)
- P2rx7 (purinergic receptor P2X, ligand-gated ion channel, 7)
- Pde4dip (phosphodiesterase 4D interacting protein (myomegalin))
- Pggt1b (protein geranylgeranyltransferase type I, beta subunit)
- Pitx2 (paired-like homeodomain transcription factor 2)
- Pmaip1 (phorbol-12-myristate-13-acetate-induced protein 1)
- Ptpn14 (protein tyrosine phosphatase, non-receptor type 14)
- Rbm15 (RNA binding motif protein 15)
- Rgcc (regulator of cell cycle)
- Slc25a25 (solute carrier family 25 (mitochondrial carrier, phosphate carrier), member 25)
- Slc6a19 (solute carrier family 6 (neurotransmitter transporter), member 19)
- Stmn4 (stathmin-like 4)
- Svop (SV2 related protein)
- Tdrp (testis development related protein)
- Tmc7 (transmembrane channel-like gene family 7)
- Tnfaip3 (tumor necrosis factor, alpha-induced protein 3)
- Traf1 (TNF receptor-associated factor 1)
- Trib3 (tribbles pseudokinase 3)
- Txnip (thioredoxin interacting protein)
- Vgf (VGF nerve growth factor inducible)
- Zfp37 (zinc finger protein 37)
- Zswim4 (zinc finger SWIM-type containing 4)

Study: GSE31560
